Organism: Homo sapiens
Source: Harmonizome dataset Tahoe Therapeutics Tahoe 100M Perturbation Atlas
Set type: drug perturbation
Association: gene-drug perturbation associations by differential expression of gene following drug perturbation
Measurement: gene expression by RNA-seq

Increased expression (100):
- HSP90AA1 (heat shock protein 90 alpha family class A member 1)
- ACSL3 (acyl-CoA synthetase long chain family member 3)
- DSCAM (DS cell adhesion molecule)
- WDR43 (WD repeat domain 43)
- SERINC1 (serine incorporator 1)
- UACA (uveal autoantigen with coiled-coil domains and ankyrin repeats)
- CTNNA1 (catenin alpha 1)
- RPL27 (ribosomal protein L27)
- HSPD1 (heat shock protein family D (Hsp60) member 1)
- EIF3A (eukaryotic translation initiation factor 3 subunit A)
- NAMPT (nicotinamide phosphoribosyltransferase)
- NRIP1 (nuclear receptor interacting protein 1)
- RPS2 (ribosomal protein S2)
- HSP90AB1 (heat shock protein 90 alpha family class B member 1)
- KMT2C (lysine methyltransferase 2C)
- GPBP1 (GC-rich promoter binding protein 1)
- NCKAP1 (NCK associated protein 1)
- CBX3 (chromobox 3)
- DPH6 (diphthamine biosynthesis 6)
- NPM1 (nucleophosmin 1)
- NME2 (NME/NM23 nucleoside diphosphate kinase 2)
- PRKD1 (protein kinase D1)
- OLA1 (Obg like ATPase 1)
- GNAI1 (G protein subunit alpha i1)
- BZW1 (basic leucine zipper and W2 domains 1)
- PRDX5 (peroxiredoxin 5)
- SEC31A (SEC31 homolog A, COPII component)
- HNRNPM (heterogeneous nuclear ribonucleoprotein M)
- CEMIP2 (cell migration inducing hyaluronidase 2)
- ZFP36 (ZFP36 zinc finger CCCH-type)
- NFE2L1 (NFE2 like bZIP transcription factor 1)
- HSD17B12 (hydroxysteroid 17-beta dehydrogenase 12)
- TLE4 (TLE family member 4, transcriptional corepressor)
- PTPN11 (protein tyrosine phosphatase non-receptor type 11)
- TOP1 (DNA topoisomerase I)
- MAP4K4 (mitogen-activated protein kinase kinase kinase kinase 4)
- NAA16 (N-alpha-acetyltransferase 16, NatA auxiliary subunit)
- YWHAB (tyrosine 3-monooxygenase/tryptophan 5-monooxygenase activation protein beta)
- RPL37A (ribosomal protein L37a)
- FER (FER tyrosine kinase)
- NSUN6 (NOP2/Sun RNA methyltransferase 6)
- CD55 (CD55 molecule (Cromer blood group))
- TIMP3 (TIMP metallopeptidase inhibitor 3)
- CLINT1 (clathrin interactor 1)
- ITSN2 (intersectin 2)
- PIK3C3 (phosphatidylinositol 3-kinase catalytic subunit type 3)
- SEPTIN9 (septin 9)
- BBX (BBX high mobility group box domain containing)
- PRRC2C (proline rich coiled-coil 2C)
- YWHAG (tyrosine 3-monooxygenase/tryptophan 5-monooxygenase activation protein gamma)
- TLK2 (tousled like kinase 2)
- VMP1 (vacuole membrane protein 1)
- CRY1 (cryptochrome circadian regulator 1)
- PPP6R3 (protein phosphatase 6 regulatory subunit 3)
- APOLD1 (apolipoprotein L domain containing 1)
- G3BP2 (G3BP stress granule assembly factor 2)
- ITGA2 (integrin subunit alpha 2)
- SCRN1 (secernin 1)
- WASL (WASP like actin nucleation promoting factor)
- VCAN (versican)
- KPNA1 (karyopherin subunit alpha 1)
- YWHAQ (tyrosine 3-monooxygenase/tryptophan 5-monooxygenase activation protein theta)
- PHIP (PHIP subunit of CUL4-Ring ligase complex)
- LAMC1 (laminin subunit gamma 1)
- NUDT21 (nudix hydrolase 21)
- EIF4G2 (eukaryotic translation initiation factor 4 gamma 2)
- CCDC59 (coiled-coil domain containing 59)
- REST (RE1 silencing transcription factor)
- TXNRD1 (thioredoxin reductase 1)
- TMSB4X (thymosin beta 4 X-linked)
- KIF5B (kinesin family member 5B)
- PACSIN2 (protein kinase C and casein kinase substrate in neurons 2)
- VPS26A (VPS26 retromer complex component A)
- UBP1 (upstream binding protein 1)
- ACVR1 (activin A receptor type 1)
- VPS13B (vacuolar protein sorting 13 homolog B)
- CNBP (CCHC-type zinc finger nucleic acid binding protein)
- KPNA2 (karyopherin subunit alpha 2)
- TNKS (tankyrase)
- TIPARP (TCDD inducible poly(ADP-ribose) polymerase)
- LYST (lysosomal trafficking regulator)
- RPL17-C18orf32 (RPL17-C18orf32 readthrough)
- PRH1 (proline rich protein HaeIII subfamily 1)
- CDC42BPA (CDC42 binding protein kinase alpha)
- CXCL8 (C-X-C motif chemokine ligand 8)
- RACK1 (receptor for activated C kinase 1)
- SRPK1 (SRSF protein kinase 1)
- NFXL1 (nuclear transcription factor, X-box binding like 1)
- IL1RAPL1 (interleukin 1 receptor accessory protein like 1)
- SEPTIN11 (septin 11)
- OPTN (optineurin)
- RPL30 (ribosomal protein L30)
- HNRNPA2B1 (heterogeneous nuclear ribonucleoprotein A2/B1)
- NES (nestin)
- DDR2 (discoidin domain receptor tyrosine kinase 2)
- WAPL (WAPL cohesin release factor)
- GLS2 (glutaminase 2)
- DNAJC1 (DnaJ heat shock protein family (Hsp40) member C1)
- TMEM59 (transmembrane protein 59)
- TTBK2 (tau tubulin kinase 2)

Decreased expression (100):
IGF2 DDX1 GAPDH MEIS2 WDR45B LSAMP NDRG1 PABPC1 PTPRD RBPJ PTMA NUCKS1 NFAT5 NALF1 NCAM2 P4HA1 HILPDA LINGO2 HSP90B1 UBR5 REV3L RBMS3 WSB1 CDH10 RNF213
PLPP1 NRG1 MBNL2 PRKCA POLR2A EXT1 BICD1 TCF7L2 P4HB BMPR2 JMJD1C H3-3B FNBP1 FMN1 ARID4B GLG1 VIM TAF15 PIK3C2A DTNA PGK1 NPEPPS CANX ACBD3 GNAS
SPARC FNDC3B TENT5A LMAN1 LCORL RPS19 DCAF7 LRFN5 RHOBTB3 CACNA2D1 RPL31 TIMP2 CRH AGAP1 UBA2 AKAP12 SETD5 RIGI PKM ASPH OGA MAP3K2 NRP1 TEAD1 TOP2A
CSNK1A1 PPM1D FNBP4 RPL23 KPNB1 RAB6A DDX42 RCOR1 HAND2 PCBP2 TRPM7 KHDRBS1 KAT6B KTN1 ENO1 CDK19 MX2 COPA ARL6IP1 USP34 SP100 FHIT LGR5 ANTXR1 CCDC47

Set: Erlotinib_CHP-212
Erlotinib perturbation in CHP-212 cell line (Tahoe Therapeutics)
